# BRD-K16189898_CHIR-99021_BT20_24_h_1.11_um

Organism: Homo sapiens
Source: Harmonizome dataset LINCS L1000 CMAP Signatures of Differentially Expressed Genes for Small Molecules
Set type: small molecule perturbation
Association: gene-small molecule associations by differential expression of gene following small molecule perturbation
Measurement: gene expression by L1000 assay

Increased expression (58):
1060P11.3, A2M, ACADVL, ATP2B4, BHLHE40, BNIP3, CA1, CDA, CDC42EP4, CEACAM1, CHGB, CHI3L2, CKB, COL1A1, COL3A1, COL5A1, COL6A2, COL6A3, DDX3Y, DSP, EIF1AY, ENO2, ENPP2, GEM, GJA1,
GSTA4, H1-0, KCNK3, KDM5D, KLF10, KRT16, KRT6A, KRT6B, LTF, MKNK1, MSX1, NAMPT, NEFL, PI3, PLAGL1, PLPP3, PMP22, PPP1R15A, PSMD3, RGCC, RPS4Y1, S100A7, SELENOP, SERPINB2, SERPINF1,
SLC1A3, SLC2A1, SLC2A3, SLC6A8, SOX9, SPON1, TMEM158, VSNL1

Decreased expression (49):
TXNDC9, PDGFC, UCP2, PAPSS2, SCGB2A2, GNG11, STK39, GCHFR, RPS27L, LMO2, ATF5, IGF1R, AZGP1, MTFR1, SCGB1D2, STS, ANXA1, DMTF1, HMGN3, ARHGAP29, THBS1, EFEMP1, DHRS2, ADD3, CSRP1,
DKK3, PFDN4, ALCAM, ADGRG6, PTMA, DIO1, HSPA8, LSM5, TFPI2, FNBP1L, CRIP1, PLAAT3, JCHAIN, GCH1, FBP1, PDCD4, SGK1, IGFBP7, NR2F6, CAB39, SCGB2A1, ERBB2, ADIRF, CRIP2
